Riluzole hydrochloride_RKO
Homo sapiens, Harmonizome dataset Tahoe Therapeutics Tahoe 100M Perturbation Atlas

Riluzole hydrochloride perturbation in RKO cell line (Tahoe Therapeutics)

Set type: drug perturbation
Association: gene-drug perturbation associations by differential expression of gene following drug perturbation
Measurement: gene expression by RNA-seq

Increased expression (100):
EEF2, SERPINE1, ARHGAP22, LOC112694756, MT2A, RPL3, EXT1, HRNR, FOSL1, IMMP2L, GLRX, FTL, HSPA9, SRRM2, MYH9, EEF1G, SGMS2, HNRNPA1, NFKBIZ, CAPRIN2, SMTN, NONO, PHC2, CD68, PHLDA1,
CEP250, PRELID3B, YBX3, ENTPD7, DST, RPS4X, ARGLU1, MCL1, LRMDA, HNRNPA2B1, ANK2, NOLC1, AKAP12, G0S2, RPL9, UAP1, SMC1A, CPNE1, LDHA, RPL37, ACTG1, TMEM156, DBN1, PALM2AKAP2, SET,
FLNB, AXL, TNIP1, PLAUR, ADTRP, ASPH, HLA-C, DGKI, GSE1, UPP1, CASP4, RAD51B, MINK1, KMT2D, MTHFD2, YBX1, AGO2, RASA2, TIMP1, MPRIP, SHC1, NUP188, DIDO1, OCIAD2, IFI6,
SON, CAMSAP1, RACK1, ANGPTL4, LAMC1, RPLP0, LRBA, HSPA8, RPS17, CTTNBP2NL, DIP2C, RPL11, RPL15, ST3GAL1, P4HB, NOP14, CNBP, SUPT6H, PPFIBP1, CREB3L2, MAPKAP1, SH3BP5L, TCOF1, DDX23, UCHL3

Decreased expression (100):
- DLC1 (DLC1 Rho GTPase activating protein)
- HSPA5 (heat shock protein family A (Hsp70) member 5)
- SEMA3A (semaphorin 3A)
- PABPC1 (poly(A) binding protein cytoplasmic 1)
- NAV3 (neuron navigator 3)
- ITGB1 (integrin subunit beta 1)
- GAPDH (glyceraldehyde-3-phosphate dehydrogenase)
- HDAC9 (histone deacetylase 9)
- FRMD6 (FERM domain containing 6)
- ZNF438 (zinc finger protein 438)
- NABP1 (nucleic acid binding protein 1)
- HMGA2 (high mobility group AT-hook 2)
- AHNAK (AHNAK nucleoprotein)
- RBPJ (recombination signal binding protein for immunoglobulin kappa J region)
- HSPD1 (heat shock protein family D (Hsp60) member 1)
- MCTP1 (multiple C2 and transmembrane domain containing 1)
- PARD3 (par-3 family cell polarity regulator)
- MKLN1 (muskelin 1)
- TTR (transthyretin)
- HSP90AA1 (heat shock protein 90 alpha family class A member 1)
- LAMB3 (laminin subunit beta 3)
- DIAPH3 (diaphanous related formin 3)
- RUNX1 (RUNX family transcription factor 1)
- HSP90B1 (heat shock protein 90 beta family member 1)
- NAP1L1 (nucleosome assembly protein 1 like 1)
- TRIO (trio Rho guanine nucleotide exchange factor)
- PRRC2B (proline rich coiled-coil 2B)
- HERC4 (HECT and RLD domain containing E3 ubiquitin protein ligase 4)
- RPL8 (ribosomal protein L8)
- PDIA3 (protein disulfide isomerase family A member 3)
- RPS6 (ribosomal protein S6)
- FRMD4A (FERM domain containing 4A)
- ARID4B (AT-rich interaction domain 4B)
- NIPBL (NIPBL cohesin loading factor)
- GNAS (GNAS complex locus)
- CANX (calnexin)
- ZFAND3 (zinc finger AN1-type containing 3)
- OSBPL8 (oxysterol binding protein like 8)
- MKI67 (marker of proliferation Ki-67)
- ERBIN (erbb2 interacting protein)
- PGK1 (phosphoglycerate kinase 1)
- NF1 (neurofibromin 1)
- RAD21 (RAD21 cohesin complex component)
- SETD5 (SET domain containing 5)
- ASH1L (ASH1 like histone lysine methyltransferase)
- SP100 (SP100 nuclear body protein)
- SLC38A2 (solute carrier family 38 member 2)
- KDM3A (lysine demethylase 3A)
- LPP (LIM domain containing preferred translocation partner in lipoma)
- IARS1 (isoleucyl-tRNA synthetase 1)
- RPS8 (ribosomal protein S8)
- SBF2 (SET binding factor 2)
- BIRC6 (baculoviral IAP repeat containing 6)
- PTK2 (protein tyrosine kinase 2)
- TEAD1 (TEA domain transcription factor 1)
- FMNL2 (formin like 2)
- MATR3 (matrin 3)
- SSR3 (signal sequence receptor subunit 3)
- GPHN (gephyrin)
- RPLP1 (ribosomal protein lateral stalk subunit P1)
- ARL6IP1 (ARL6 interacting reticulophagy regulator 1)
- KMT2C (lysine methyltransferase 2C)
- TPM4 (tropomyosin 4)
- PPP2R2A (protein phosphatase 2 regulatory subunit Balpha)
- STAU1 (staufen double-stranded RNA binding protein 1)
- ERO1A (endoplasmic reticulum oxidoreductase 1 alpha)
- RAB1A (RAB1A, member RAS oncogene family)
- RPL34 (ribosomal protein L34)
- ZSWIM6 (zinc finger SWIM-type containing 6)
- KMT2E (lysine methyltransferase 2E (inactive))
- RPS20 (ribosomal protein S20)
- ZNF207 (zinc finger protein 207)
- ZNF292 (zinc finger protein 292)
- ASCC3 (activating signal cointegrator 1 complex subunit 3)
- MTDH (metadherin)
- EIF4G3 (eukaryotic translation initiation factor 4 gamma 3)
- MIS18BP1 (MIS18 binding protein 1)
- FNDC3B (fibronectin type III domain containing 3B)
- ANKIB1 (ankyrin repeat and IBR domain containing 1)
- ACSL4 (acyl-CoA synthetase long chain family member 4)
- BIRC3 (baculoviral IAP repeat containing 3)
- MAP4 (microtubule associated protein 4)
- HMGA1 (high mobility group AT-hook 1)
- RPL14 (ribosomal protein L14)
- RBM25 (RNA binding motif protein 25)
- INTS6 (integrator complex subunit 6)
- USP34 (ubiquitin specific peptidase 34)
- COG5 (component of oligomeric golgi complex 5)
- SNX14 (sorting nexin 14)
- SCD (stearoyl-CoA desaturase)
- POLR2A (RNA polymerase II subunit A)
- PAPOLA (poly(A) polymerase alpha)
- MTAP (methylthioadenosine phosphorylase)
- SMCHD1 (structural maintenance of chromosomes flexible hinge domain containing 1)
- PNISR (PNN interacting serine and arginine rich protein)
- TAS2R14 (taste 2 receptor member 14)
- NSD3 (nuclear receptor binding SET domain protein 3)
- RPL32 (ribosomal protein L32)
- GOLGA4 (golgin A4)
- PTMA (prothymosin alpha)
